BRD-K57351233
Homo sapiens, Harmonizome dataset LINCS L1000 CMAP Chemical Perturbation Consensus Signatures

Set type: small molecule perturbation
Association: gene-small molecule associations by differential expression of gene following small molecule perturbation
Measurement: gene expression by L1000 assay

Increased expression (42):
HS2ST1, DCAF6, TLR2, ALCAM, CYBB, UBE3C, TP53BP1, CXADR, FUT9, RAPSN, PAFAH1B1, CD14, KIF2C, CEP170, KCNC3, TLR4, LUZP2, MMP7, EMILIN2, SH3GLB1, PKN2, MARCO, ACSL1, HAMP, LHFPL2,
SEPTIN2, PCP4, MAP2K6, PIK3R1, EDAR, RBM23, WAS, MED13, NEBL, ATF6, SNX1, FEZ1, PCF11, BCL6, PDE4DIP, DOCK4, ARID4B

Decreased expression (59):
SUZ12, CDH16, NECAB2, ALDOB, TBP, MTMR10, XIAP, SLC3A1, NFATC4, ANGEL1, VPS50, RHOD, FAM13C, THPO, KRT84, NOS2, PLAC1, SLC12A1, DUS2, UTP6, RHCG, MTAP, KCNJ1, PHKG2, CLDN14,
IGLL1, LOC202181, CACNA1H, SIM1, TBC1D31, CHAT, DAZL, NR1H4, MISP, BCAT2, ASIC3, ZNF749, CRYBG2, DDX4, PRR13, MOB3B, ZNF80, IL18, ADH5, PCK1, PRIM1, PRR5, CYSLTR1, TREH, FAM186A,
CCDC51, FBXO4, NHEJ1, SURF1, BMP7, RAP1B, SULT1C2, PPP1R13B, GARNL3
